Organism: Homo sapiens
Source: Enrichr library LINCS L1000 Chem Pert
Set type: genes differentially expressed after treatment with a drug or compound
Resource: https://clue.io/

Up-regulated or higher (81):
ADCYAP1, ADO, ALDH1A3, APEH, ARHGAP28, ARHGDIA, ASAH1, ASAP2, ASMTL, ASPN, BEX4, BNC2, C1orf56, CBLL1, CD1C, CEP76, CHRM2, CIAPIN1, CLCNKB, CLEC16A, CNPPD1, COL10A1, COX5A, COX7C, CPA1,
CPA2, CPD, CYP1A2, CYP2E1, DIPK2B, EGF, EMILIN1, EPHB2, EZR, FSD1, GIT2, GNL3L, HECA, IGKC, IGLV6-57, IL13RA1, IL16, INPP5B, ITGA2B, KAT7, KCNJ12, KCTD14, KHDRBS3, KIF18B, LOX,
MAU2, MBNL1, MSX1, NEMP1, NOP14-AS1, NPM1, NR0B1, NR0B2, NUBP2, OTOF, PAX4, PIGF, PLCE1, POU3F2, PPP6R1, PRKCH, PRSS23, PRY, RENBP, SIGLEC8, SPICE1, TAF7L, TAFAZZIN, TANK, TDRD3,
UBR7, WASHC3, ZNF365, ZWILCH, ZWINT, ZXDB

Down-regulated or lower (73):
ABCF3, ABR, ACAT2, ACRV1, ADCY2, ADM, ADSS2, AGPAT1, ALDH7A1, ALPK1, ANK2, ANXA2P2, ASAP3, BFAR, BLK, BLVRA, BMP7, BZW1, CCDC33, CCDC40, CCNL1, CGREF1, CHRNG, CISD1, CSN1S1,
CSN2, CSNK1A1, DCP1A, DCPS, DENR, DHRS2, DNASE2, DOCK6, DSCR4, DUSP4, DYRK1B, E2F2, EDEM1, EYA2, FAM53B, FST, GART, HGF, HMGCR, HSPA1A, INPP1, INPP4A, KHDC4, LSR, LYRM1,
MAPKAPK5, MOG, MTCL1, NR4A3, NSUN6, PIN1, PPIE, PROM1, PSME3IP1, RAB11FIP2, RAB4A, RETREG2, RRN3, RRP12, SMYD3, SOCS2, TFDP1, USP7, ZNF783, ZNF79, ZNHIT2, ZNHIT6, ZSCAN12

Gene set: CPC008 A375 24H-ncgc00229600-01-10.0
